# Spi1 KD mouse GSE5654 sample 202

Organism: Mus musculus
Source: Enrichr library Gene Perturbations from GEO
Set type: genes differentially expressed after knockdown, knockout, mutation or overexpression of the named gene
Resource: http://www.ncbi.nlm.nih.gov/geo/

Up-regulated or higher (269):
3930401B19Rik, 6430706D22Rik, Acadl, Acsl5, Adgrg3, Afap1l1, Aff3, Agpat2, Ahsa2, Anapc5, Ankrd48, Apex1, Aqp1, Arhgdib, Atp1b1, Atp5f1a, Atp5f1b, Atp5f1d, B2m, BC094435, Blvrb, C3, Ca1, Ca2, Camp,
Cbfb, Cct3, Cct5, Cct7, Cd177, Cd48, Cd72, Cdca5, Cdk1, Cdk2ap1, Cdk4, Cdk5rap1, Cep19, Chchd2, Chit1, Chlsn, Clec4d, Clec4e, Clic1, Clu, Cox5b, Cox6a1, Coxfa4l3, Cpa3, Cpsf1,
Crip1, Crtap, Csnk2b, Ctla2a, Ctla2b, Ctsd, Ctse, Ctsg, Ctsw, Cyc1, Dctpp1, Ddb1, Dipk1b, Dnajc9, Dynlt1a, Ech1, Egfl7, Eif3c, Eif3d, Elane, Emilin2, Emp3, Eno1b, Erdr1x, Ereg,
Ermap, Exosc7, F2r, Fabp5, Fah, Fbl, Fen1, Fth1, Fxyd5, Gar1, Gbp2, Gclm, Gem, Gm10709, Gm12481, Gm16374, GM3601, Gm6788, Gnb2, Golm1, Gpi1, Gpr65, Gps1, Gstp1, Gtf3a,
Gvin1, Gzmb, H2-K1, H2-L, H2-Q6, H2-Q7, H2-T11-ps, H2ac23, Hba-a2, Hbb-b1, Hemgn, Hmga2, Hnrnpf, Hp, Hsp90ab1, Hspd1, Hspe1, Hsph1, Idh3b, Idh3g, Ifi47, Ifitm2, Ifitm3, Ifitm6, Igh-VJ558,
Igtp, Iigp1, Il1rl1, Il2rg, Impdh2, Irgm1, Irgm2, Isg20, Itgb7, Klf1, Klhl6, Lcn2, Ldha, Lgals3bp, Lgals9, Lig1, Lilrb4a, LOC100503055, Lrg1, Lxn, Lypd6b, Macrod1, Mapk12, Mcemp1, Mcm7,
Mcpt8, Mfge8, Mfng, Mgst2, Mif, Mki67, Mogs, Mpo, Mthfd1, Ndufa13, Ndufs7, Ndufv3, Nedd4, Nfe2, Ngp, Nhp2, Nkg7, Myc, Nop10, Nrgn, Nt5c, Nt5dc2, Nudt1, Nup62, Oaz1-ps,
Osbpl5, Pcna, Pde2a, Pdgfrb, Pdrg1, Pebp1, Phb1, Plp2, Pnp, Pnp2, Pold2, Polr2l, Ppa1, Ppm1g, Ppp1ca, Prdx2, Prdx5, Prim1, Prtn3, Psma2, Psmb10, Psmb3, Psmb4, Psmb5, Psmb9,
Psmc3, Psmd12, Psmd5, Psme1, Psme2, Ptprcap, Ranbp1, Rapsn, Rasl11b, Rfc5, Rp9, Rpa1, Rpl26, Rpl28, Rpl4, Rpl6, Rps11, Rps15, Ruvbl1, Ruvbl2, S100a10, S100a11, S100a8, Sdhb, Sdsl,
Selplg, Sema4a, Serinc3, Serpina3g, Sh2d5, Sh3bgrl3, Shisa5, Slc22a3, Slc29a1, Slco3a1, Smyd2, Snrpb, Snrpd2, Snrpf, Snx1, Srm, Sstr2, Stip1, Stx2, Sulf2, Tagln2, Tap2, Tgtp1, Thbs4, Timm8a1,
Tk1, Tmem238, Tmem98, Tpi1, Trim28, Tspan4, Tuba3a, Tubb5, U2af2, Ubald2, Ubxn1, Urod, Vim, Vps28, Wfdc21, Xlr4c, Xpc, Zkscan17, Zmpste24

Down-regulated or lower (331):
Efhd2, Slc35d3, Atp6ap2, Gm19579, Abracl, Slc3a2, Morf4l1-ps1, Wdfy4, Dap, Macroh2a1, Dhx15, Ncf2, Nfkbia, Phyh, Ighg2b, Gm7334, Ptprc, Frat2, Fcnb, Idh1, Atp6v0c, Malat1, Btg2, Hspa1b, Stk4,
Kit, Mcl1, Dram1, Coro1a, Gm10268, Ccl9, Fosb, Fv1, Itgb3, Gm12191, Cst3, Prg3, Mzb1, Vwf, BC035044, Wfdc17, Casp2, Cd81, Prg2, Sat1, Xist, Gdpd3, Ddx3x, Rpl39-ps1, Neat1,
Pdcd4, Ccl3, Rpl34, Tfec, Iglc3, Mfsd12, Cyb5r4, Vamp8, Antxr2, Cmbl, Hdc, LOC100503721, Srgn, Sel1l, Atp6v0b, Actr3, Ugt1a10, Pgam1, Rap1b, Cmas, Ear3, Dmkn, Gpc1, Gm10336, Pou2af1,
Btk, Igkv12-46, Svip, Adgrl4, Tmem165, Eif4a2, Ier2, Hacd4, Klf2, Cd79b, Rnaset2a, Itm2c, Itga6, Man2b1, Fat2, Clk1, Lgals1, Emb, GM19420, Dnajb9, Eif1, Igsf6, Tceal8, Chil3, Hspa1a,
Myb, Srsf5, Oas1a, Morf4l2, Anxa5, Dusp2, Hnmt, BC023969, Mt1, Slc25a45, Atp6v0e, Arhgap15, Ighv14-2, Polr2k, Crlf2, Eef2k, Oat, Rpl38, Fes, Tmed9, Kdelr2, Etfb, Dtx3, Snhg8, Hspa5,
H3f3b, Mef2c, Skap2, H2-Eb1, Derl3, Fndc3b, Tmem181b-ps, Golga7, Wbp2nl, Scarb2, Gfi1, Ctss, Upf3b, Capg, LOC100505088, Irag2, Ptgs1, Dennd5a, Adss1, Sec11c, Ctsk, Tpm4, Ptpn6, Retreg1, Sun2,
Lst1, Flt3, Rps29, Stk26, Ear12, Ptpre, Alox5ap, Nol4, Ighg3, Zbtb18, Ccl4, Arln, Dazap2, Cd24a, Pf4, Jun, 9430025N12Rik, Fos, Ldhb, Def8, Oosp1, Eeig2, Anxa3, Wsb1, Lamp1,
Itga2b, Rsrp1, Clec1b, Lamp2, Chst1, Lsp1, P2ry14, Bex4, Rtn3, Limd2, Zfp36, Elovl5, Krt18, Gm11847, Creld2, Rpl22l1, Rps27a, Rhob, Fmnl2, Ighm, Nkx3-1, H1f2, C030046G05, Slpi, Junb,
Clec4a2, Plscr3, Igkv8-30, Rgl2, Il18, Ear2, Ebi3, Cd74, Adnp, Mpeg1, Fchsd2, Gm13363, Scd2, Magt1, Hsd11b1, Cox7a2l, Tbxas1, AI506816, Ltb, Dusp1, Bloc1s2, P4hb, Cyba, Atp6v1a, Hk3,
Tyrobp, Rnf7, Tspoap1, Ppbp, Gm13430, Cd34, Taf9-ps, Pisd-ps1, Selenos, Nckap1l, Smpdl3a, Bex1, Hlf, Tnfsf13, GM20253, Epx, Tnfrsf1a, Gm6756, Bcap29, St8sia4, Acp5, Adprhl1, Hexa, Prom1, Laptm5,
Mamdc2, Egr1, Rpia, Mapkapk2, Cd53, Gas5, Rpl27a, Hsd17b11, Myom1, S100a9, Atp6v0d1, Slfnlnc, Spi1, Gm11702, Lpar6, Jchain, Igkv6-25, Fbp1, Ogfrl1, Ighg, Kcnk12, Fkbp2, Slc15a2, Plac8, Xbp1,
Gsr, Rasgrp3, Gatm, Ier3, Tmed2, Igfbp4, Rere, Reep5, Smim14, Eid1, 9030619P08Rik, Rgs2, Rgs19, Asah1, Vdac2, Slc44a2, Ms4a3, Rnase6, Tnfrsf13b, Crlf3, Hnrnpk, Rps3a1, Ptgr1, Plek, Alas1,
Hnrnph1, Ube2e1, Mmp9, Hmgn2-ps1, Iglv1, Zfp185, Cotl1, Myl10, Ufsp2, Rgs10, B4galt6, Osbpl8, Treml1, Atp11b, Ear1, Pdzk1ip1, Hbb-b2, Uqcrb, Armcx2, LOC433053, Ndufa1, Gng10, Igkv6-15, Dctn6, Txndc5,
Gpx1, AU020206, Rps9, Iglc2, Tacc1, Ighg1

Study: GSE5654
